Organism: Homo sapiens
Source: Enrichr library LINCS L1000 Chem Pert Consensus Sigs
Set type: genes differentially expressed after treatment with a drug or compound
Resource: https://maayanlab.cloud/sigcom-lincs/#/Download

Up-regulated or higher (249):
ACP6, ACTA2, ADD3, ADIRF, AEBP1, AGTR1, ALDH3B2, ALOX5, ANK2, ANKRD46, APBB2, APOLD1, AREG, ARHGAP29, ASCL1, ASPN, B4GALT6, BAHCC1, BEX1, C1QBP, CAD, CALD1, CAV1, CCDC47, CCND1,
CD96, CDC42EP3, CDC42EP4, CDH1, CDK4, CDK6, CHGB, CHPT1, CILP, CLMN, CNN1, CNN3, CNOT7, COL14A1, COMP, CPA3, CRIP2, CXCL14, CYC1, CYP4B1, DCBLD2, DCTPP1, DDX21, DKC1, DKK1,
DLD, DNAAF5, DNAJA3, DNAJC12, DPH2, DPT, DUSP5, DUSP6, E2F5, EDNRA, EHBP1, EIF3B, EIF4E, EIF6, ELN, EMP1, EPCAM, EREG, ESRP1, EXOSC4, FAM216A, FBLN1, FCGBP, FJX1, FOSL1,
FRZB, FXYD1, GALNT6, GEMIN4, GPM6B, GPRC5B, GRAMD4, GSTM3, GTF2I, GUCY1A1, HDGFL3, HEATR1, HEBP1, HEY1, HLTF, HMGA2, HMGN4, HOXA5, HSD17B8, ICAM2, ID4, IGFBP2, IGFBP4, IGLL1, IL1RAP,
IMPDH2, INHBA, INHBB, IRS1, ISL1, ISLR, ITGA4, JAG1, JARID2, KLF10, KRT19, KRT7, LGALS3BP, LHFPL6, LMOD1, LRRC15, LRRC17, LTBP4, LYPLA1, MAK16, MARCKS, MARCKSL1, MATN2, MCUR1, ME2,
METRN, MFAP4, MGP, MID1, MMD, MRPL12, MRPL15, MYC, MYL9, NAT10, NEBL, NETO2, NME4, NOLC1, NOP16, NPY1R, NRN1, NUP85, NXT1, OAT, OGN, OLFML2A, OXLD1, OXTR, PAK1IP1,
PAN2, PCLO, PDGFD, PDGFRL, PDLIM3, PDZRN3, PEG10, PEG3, PEX10, PHLDA1, PIP, PLAT, PLN, PLPP3, PNMA1, POLG2, POLR1C, POLR2I, POLR3G, POSTN, PPAT, PRR7, PRSS23, PRSS3, PSCA,
PTP4A3, PUS7, RBP1, RGS5, RNF128, RNF144A, RNF167, RPA3, RPL39L, RRP12, RRP1B, RRS1, S100A14, SCUBE2, SDHAF3, SELENOP, SERPINB2, SFRP1, SFRP4, SGCE, SLC25A32, SLC35F2, SLC39A4, SLC5A6, SLC6A15,
SLIT3, SMTN, SORD, SORL1, SOX11, SOX9, SPAG16, SPARC, SPARCL1, SPRY2, SRPX, SSPN, ST6GAL1, STAP2, STC2, STK10, STX1A, TBC1D16, TFF1, TFPI2, THBS1, THBS4, THY1, TIMM9, TIMP3,
TM4SF1, TMEM230, TMEM43, TMEM50B, TNS3, TPSAB1, TPSB2, TSEN2, TSPAN7, TSPYL5, TUBB2B, TWNK, UBE2C, UCHL1, VPS28, VPS37B, WDR3, WDR43, WDR74, WT1, WWTR1, YTHDF1, ZNF512B, ZSCAN18

Down-regulated or lower (250):
ABCC4, ABHD4, ADM, ANPEP, ANXA5, ARCN1, ASRGL1, ATF5, ATP5MG, ATP6V1D, ATP8A1, AVPI1, BAG3, BASP1, BLNK, BPIFA1, BTG2, C4BPA, C5AR1, CACYBP, CALR, CASP7, CCL18, CD163, CD4,
CD40, CD52, CD55, CD70, CDKN1A, CHI3L1, CHORDC1, CLDN10, CLEC2B, CLEC7A, CLTC, COL4A5, COX7B, CPM, CRELD2, CREM, CSF2RB, CST3, CTSZ, CXCL8, CYBB, CYTIP, DEGS1, DENND1B, DMBT1,
DNAJA1, DNAJB1, DNAJB2, DNAJC1, DPP4, DRAM1, DSE, DSG3, ELL2, ENTPD4, EPHX1, EVI2A, FCER1G, FCGR3B, FKBP11, FOLR1, FOXF2, FOXO4, FRY, FSD1, FTH1, FUCA1, GABARAPL1, GAD1, GLA,
GLRX, GNAS, GNE, GNLY, GOLM1, GOLT1B, GPATCH8, GPR37, GTPBP8, GZMA, GZMB, HERPUD1, HMOX1, HOPX, HOXB7, HSD11B1, HSD17B10, HSP90AA1, HSP90B1, HSPA1A, HSPA5, HSPA6, HSPA8, HSPB1, HSPH1,
HTATIP2, HYOU1, IFI30, IFITM3, IKZF1, IL10RA, IL17RA, IMPA2, INSIG1, IRS2, JMJD6, KAT2B, KCNJ2, KDELR3, KDM3A, KIF20A, KLRB1, KLRK1, KRT17, LCP1, LITAF, MAGEA1, MAMLD1, ME1, MEF2C,
MICB, MLLT11, MNDA, MOSPD1, MS4A3, MSRB1, MT1HL1, MT1X, MT2A, MUC4, MUC5B, MYDGF, MYO5A, NANS, NCF2, NCOA3, NFIL3, NNMT, NOSIP, NR4A1, NR4A2, NRGN, NUDT9, NXF1, OLR1,
P3H2, PAPSS2, PDE4D, PDE4DIP, PDZK1IP1, PGM3, PIM2, PIR, PITX1, PKM, PLA2G2A, PLD3, PLIN3, PLOD2, POLR2A, PPME1, PRC1, PRDX1, PSMA4, PSMC3, PTPRE, PTS, QKI, RASSF2, RGS2,
RLN1, RPS27L, RPS4Y1, RPS6KA2, RTN2, RXRA, S100A10, S100A11, S100A8, S100A9, S100P, SCD, SCGB2A1, SECISBP2L, SERPINA1, SERPINH1, SFTPA2, SFTPB, SFTPC, SFTPD, SGK1, SH3BGRL, SHTN1, SIDT2, SKAP1,
SLAMF7, SLAMF8, SLC12A2, SLC1A1, SLC27A2, SLC31A1, SLC39A8, SLC4A4, SLC7A11, SLC7A7, SLCO3A1, SLPI, SNX10, SOAT1, SOD1, SPOCK1, SPON2, SQSTM1, SRGN, SSR2, STX3, STXBP6, TBC1D2, TDO2, TENM1,
TFPI, TGFBI, TIGAR, TLE4, TLR4, TMSB15A, TNFSF10, TPBG, TPP1, TSC22D3, TUBA1A, TUBA4A, TUBB2A, UBB, UFC1, UFD1, USP9X, VAMP1, VNN1, VSIG4, WNK1, WNT5A, XBP1, ZBED1, ZFYVE16

Gene set: SMER-28
